MYT1L (DataSet_01_264)
Homo sapiens, KnockTF

Method: differential expression after knockdown or knockout of a transcription factor or cofactor; direction is not given

Most changed genes, in the source's order (500):
ANOS1 SPARCL1 RGMA MAOB TENM4 RAP1GAP S100A6 TGFBI CSPG5 NPTX2 NFIA SERPINE1 COL1A1 GFAP NT5E ATP1B2 ASS1 NCAN PLAU PHYHIPL SH2B3 SVEP1 MT1F SNCAIP FBN2
VAMP5 GABBR2 RSPH1 TMEM178A FAM181A RALYL ID3 CRABP1 BCAN LMO2 PLS3 NELL2 LMCD1 CD70 STMN2 AGT CABP7 TAGLN3 RHPN2 LOXL4 ZFP36 BTBD17 CARD10 AQP4 PRDM8
PDLIM1 FAM181B TSPAN7 EFNB3 EPHB1 ABCA1 LIX1 OLFML2A PRPH CCND1 TNC MOB3B GLIPR1 DNALI1 FAM107A BBOX1 RAB6B CTNND2 GPR37L1 PIPOX TUFT1 TNFRSF21 CSRP2 EEF1A2 GPT2
NTRK2 RAB34 WWC1 ETS1 RAB32 NSMF S100A4 CYP1B1 PRICKLE1 SOX8 COL5A2 VGF RASGRP1 IGFL3 HES5 SH3GL2 SH3BP4 NLGN3 TRIM47 ANXA2P1 TPST1 UBL3 TTYH1 CALCRL LAMA4
FOXJ1 KBTBD11 LAMB1 LPL ALDOC FMN2 CFAP144 CCL2 MOK DCBLD2 MYOF TMEM205 HRK MYO5C GNG7 COL22A1 ATP1B1 SLC1A5 EPB41L3 DTNA MYH9 PCSK1N CAPN5 CCN1 IGFBP7
LLGL1 SERTAD4 TOP2A CEP135 SEZ6 THBS1 TRAM2 HLA-DRA PLOD2 LRIG1 PTPRZ1 COL6A1 ST6GALNAC5 DOCK10 DLL1 ACTG2 GPX3 EFHD1 PLK2 TPST2 HSPB8 NNMT ADORA2B SYT4 ARMC3
TIMP4 MAP7 SYT11 CA2 CSRP1 SPON1 ANXA2 ACTA1 MYL9 PGAM2 DENND6B NIM1K IGFBP3 LAP3 IGSF5 STMN3 PLPP3 SDC2 PMP2 EDN1 EPHA2 LYPD6 CCNB2 PHGDH IMPA2
GDF15 ROBO3 CUEDC1 ITPKB CHST15 MYL12A LEF1 CEP55 ABAT CA12 PLP1 PLD5 PFKP SCG2 SERPINH1 CDO1 NCALD SEMA3C GNPTG CAV1 RFTN2 ACTN1 MAP6 ID1 SOCS2
EHD4 NCAPG CEMIP2 CALD1 ZSCAN18 RIMS3 ADGRG1 GLS GDPD2 PPIL6 RNF181 DRC9 LAYN HEG1 ITGA4 DCLK2 CALCR CDKN3 ITPRIPL2 CLDN1 NSG1 RGS2 GSTA4 BGN PEA15
CDC42EP4 OSBPL10 NUAK1 CTSC SLC43A2 BACE2 TCTN1 KLHDC8A PALLD TANC1 TMEM59L SEC24D ARL3 FBXW9 LAMC1 THY1 PCSK5 DAB2 TYMS CYTL1 PKM FXYD6 CHST7 PROX1 RASL10A
SLCO2A1 ST8SIA5 AURKB PTTG3P TMEFF2 TPM4 ACKR3 ECT2 RRAGD LMAN2L TAGLN DLGAP5 NTM ITM2C GGH ACSBG1 LYN FIBCD1 DDAH1 TUBB3 ACVR1 RND3 FOXS1 COL4A2 HSD17B12
TSC22D4 FBLN1 SALL2 LGALS1 RDH10 COL4A1 AURKA CCNA2 ARAP3 STK36 ASPM CHSY3 TACC3 SORT1 ID4 MYCN GYPC KCNK12 TTF2 FOS ALCAM SESN3 SC5D PLTP PCGF2
MELK COMP S100A11 SLC20A1 CLIP3 ALPK2 MEGF10 PELI2 SNN LIMA1 SPP1 NDP SLIT2 GYG2 DCAKD PLXNB1 CHD7 RAB3C CFAP52 STOX1 SMOC1 PSRC1 KDELR3 RHBDL3 CMTM7
NECTIN3 RETREG1 SNTG1 HMGB2 MYLK RNF112 POGLUT3 TNFRSF12A DPYSL2 TK1 WBP2 TNS3 NDRG2 ENPP2 ID2 ADGRB3 RAP2A SLC6A1 HACD1 DPY19L1 MTHFD2 DNAJC1 FLNA ODAD4 CADM4
CKAP4 KIF21A CELSR2 CREB3L2 GDI1 GPR19 P4HA2 ODAD3 EEPD1 CDC20 LIMS1 B4GALT1 MFAP4 BCAR3 TPX2 PPP1R16A NUSAP1 RRAS CDCA3 ITPR2 AGPS PRC1 REEP5 TSPAN6 LOC644936
NCAPD2 SFRP1 S1PR1 HERPUD1 PTTG1 FRMD3 UCP2 IFNAR1 SNX27 CYP4V2 WDR19 SPA17 ATP2B4 NT5DC2 RHOJ AK1 AFF3 PLSCR4 RPE65 KIF1A LRRC4C ANXA4 SLC47A2 WNT7A ANLN
IRS1 TMEM106C NAV2 FGD3 SACK1D RAI14 VEZF1 BASP1 ANGPTL4 SGSM2 DUSP18 GAP43 ESYT1 CAP1 SERPINF1 MTHFD1L COL7A1 IGF2BP2 MAD2L1 NQO1 CHCHD10 GMNN NPDC1 ACTN4 GPM6B
GET1 BIN1 CNTN2 MGC87042 DBI SAT1 NBL1 DNAI7 ST13 CCDC136 THUMPD2 CASTOR3P SFTA1P COL5A1 ELMOD1 RAB36 RAMP1 CENPN HES4 KDELR2 BOK GJB2 ABCC3 FZD9 HEPACAM
ASCL1 RGS4 TUBB6 RAB22A C1QL4 SLC7A5 AXL RBPMS2 MAPK8IP1 SLC1A3 GBP2 FADS1 GBP1 SMS TMEM145 GFPT2 H3-3B SLC44A2 NRSN1 CCDC81 CX3CL1 BUB1 SYNDIG1 TMEM106B ENHO
SLC66A3 ALPL PEG3 PAFAH1B1 MPRIP PRSS35 MFAP5 MPC1 KCNJ10 ASAP3 HMGCS1 TTK CCN2 TGFBR3 NEUROG2 HSPA1B PMEPA1 TARS1 SNORA12 HSBP1 TC2N RHBDD2 ATP13A2 FBXO32 STMN4
